Gene set: ouabain-2656
Species: Homo sapiens
Database: Harmonizome dataset CMAP Signatures of Differentially Expressed Genes for Small Molecules
Set type: small molecule perturbation
Association: gene-small molecule associations by differential expression of gene following small molecule perturbation
Measurement: gene expression by microarray

Increased expression (97):
- A1CF (APOBEC1 complementation factor)
- ADM (adrenomedullin)
- AKAP9 (A-kinase anchoring protein 9)
- AMOTL2 (angiomotin like 2)
- ARHGAP35 (Rho GTPase activating protein 35)
- ATF3 (activating transcription factor 3)
- ATP6V0A2 (ATPase H+ transporting V0 subunit a2)
- AVPI1 (arginine vasopressin induced 1)
- BCL6 (BCL6 transcription repressor)
- BTG1 (BTG anti-proliferation factor 1)
- CA4 (carbonic anhydrase 4)
- CCN1 (cellular communication network factor 1)
- CD80 (CD80 molecule)
- CDC42EP1 (CDC42 effector protein 1)
- CEBPE (CCAAT enhancer binding protein epsilon)
- CLK1 (CDC like kinase 1)
- CLK4 (CDC like kinase 4)
- COL1A1 (collagen type I alpha 1 chain)
- CYP1A1 (cytochrome P450 family 1 subfamily A member 1)
- CYP1B1 (cytochrome P450 family 1 subfamily B member 1)
- DLC1 (DLC1 Rho GTPase activating protein)
- DOK5 (docking protein 5)
- DUSP1 (dual specificity phosphatase 1)
- DUSP4 (dual specificity phosphatase 4)
- DUX1 (double homeobox 1)
- EED (embryonic ectoderm development)
- EFNA1 (ephrin A1)
- EGR1 (early growth response 1)
- EIF1 (eukaryotic translation initiation factor 1)
- EPHA2 (EPH receptor A2)
- ETNK2 (ethanolamine kinase 2)
- FLCN (folliculin)
- GADD45B (growth arrest and DNA damage inducible beta)
- GFER (growth factor, augmenter of liver regeneration)
- GON4L (gon-4 like)
- GPRC5A (G protein-coupled receptor class C group 5 member A)
- GREB1L (GREB1 like retinoic acid receptor coactivator)
- GTPBP1 (GTP binding protein 1)
- H1-2 (H1.2 linker histone, cluster member)
- H1-6 (H1.6 linker histone, cluster member)
- H2BC21 (H2B clustered histone 21)
- HOXC13 (homeobox C13)
- HSD17B14 (hydroxysteroid 17-beta dehydrogenase 14)
- ID1 (inhibitor of DNA binding 1)
- ID3 (inhibitor of DNA binding 3)
- IER2 (immediate early response 2)
- IL6 (interleukin 6)
- IP6K2 (inositol hexakisphosphate kinase 2)
- JUN (Jun proto-oncogene, AP-1 transcription factor subunit)
- JUNB (JunB proto-oncogene, AP-1 transcription factor subunit)
- KLF10 (KLF transcription factor 10)
- KLF6 (KLF transcription factor 6)
- KLHL20 (kelch like family member 20)
- KLHL24 (kelch like family member 24)
- LDLR (low density lipoprotein receptor)
- MAFF (MAF bZIP transcription factor F)
- MAFG (MAF bZIP transcription factor G)
- N4BP2L2 (NEDD4 binding protein 2 like 2)
- NAA80 (N-alpha-acetyltransferase 80, NatH catalytic subunit)
- NEAT1 (nuclear paraspeckle assembly transcript 1)
- NR4A2 (nuclear receptor subfamily 4 group A member 2)
- OGA (O-GlcNAcase)
- PAFAH2 (platelet activating factor acetylhydrolase 2)
- PER1 (period circadian regulator 1)
- PLAC4 (placenta associated 4)
- PLEKHG3 (pleckstrin homology and RhoGEF domain containing G3)
- PLPP3 (phospholipid phosphatase 3)
- POMT2 (protein O-mannosyltransferase 2)
- PPARD (peroxisome proliferator activated receptor delta)
- PPP1R15A (protein phosphatase 1 regulatory subunit 15A)
- RASSF1 (Ras association domain family member 1)
- RBM48 (RNA binding motif protein 48)
- RBM5 (RNA binding motif protein 5)
- RIMS2 (regulating synaptic membrane exocytosis 2)
- RND3 (Rho family GTPase 3)
- RPS4Y1 (ribosomal protein S4 Y-linked 1)
- RUNX1 (RUNX family transcription factor 1)
- S100A9 (S100 calcium binding protein A9)
- SERTAD3 (SERTA domain containing 3)
- SFPQ (splicing factor proline and glutamine rich)
- SIGLEC7 (sialic acid binding Ig like lectin 7)
- SKIL (SKI like proto-oncogene)
- SLC19A2 (solute carrier family 19 member 2)
- SLC38A2 (solute carrier family 38 member 2)
- SLN (sarcolipin)
- SSBP1 (single stranded DNA binding protein 1)
- TASL (TLR adaptor interacting with endolysosomal SLC15A4)
- TBX2 (T-box transcription factor 2)
- TCF7L2 (transcription factor 7 like 2)
- TENT5A (terminal nucleotidyltransferase 5A)
- TGFB2 (transforming growth factor beta 2)
- TXNIP (thioredoxin interacting protein)
- WSB1 (WD repeat and SOCS box containing 1)
- ZFAND6 (zinc finger AN1-type containing 6)
- ZNF143 (zinc finger protein 143)
- ZNF335 (zinc finger protein 335)
- ZSCAN2 (zinc finger and SCAN domain containing 2)

Decreased expression (100):
- ZNF250 (zinc finger protein 250)
- DTWD1 (DTW motif tRNA-uridine aminocarboxypropyltransferase 1)
- ANKEF1 (ankyrin repeat and EF-hand domain containing 1)
- RIBC2 (RIB43A domain with coiled-coils 2)
- MXD3 (MAX dimerization protein 3)
- TRIM27 (tripartite motif containing 27)
- IFRD1 (interferon related developmental regulator 1)
- MREG (melanoregulin)
- MAT2A (methionine adenosyltransferase 2A)
- DEAF1 (DEAF1 transcription factor)
- MKKS (MKKS centrosomal shuttling protein)
- NELFE (negative elongation factor complex member E)
- ADORA2B (adenosine A2b receptor)
- EFL1 (elongation factor like GTPase 1)
- GEMIN6 (gem nuclear organelle associated protein 6)
- PSME3IP1 (proteasome activator subunit 3 interacting protein 1)
- PAGR1 (PAXIP1 associated glutamate rich protein 1)
- ACP6 (acid phosphatase 6, lysophosphatidic)
- PRMT7 (protein arginine methyltransferase 7)
- CLUHP3 (CLUH pseudogene 3)
- ZBED8 (zinc finger BED-type containing 8)
- CANT1 (calcium activated nucleotidase 1)
- FAM50B (family with sequence similarity 50 member B)
- KMT5A (lysine methyltransferase 5A)
- MSX1 (msh homeobox 1)
- CDKN2C (cyclin dependent kinase inhibitor 2C)
- RPP40 (ribonuclease P/MRP subunit p40)
- C6orf47 (chromosome 6 open reading frame 47)
- ZNF33B (zinc finger protein 33B)
- PALB2 (partner and localizer of BRCA2)
- ICE2 (interactor of little elongation complex ELL subunit 2)
- GMIP (GEM interacting protein)
- NOL8 (nucleolar protein 8)
- ZC3H4 (zinc finger CCCH-type containing 4)
- MAGEH1 (MAGE family member H1)
- PPIP5K1 (diphosphoinositol pentakisphosphate kinase 1)
- SACS (sacsin molecular chaperone)
- CSGALNACT2 (chondroitin sulfate N-acetylgalactosaminyltransferase 2)
- ZFP30 (ZFP30 zinc finger protein)
- NAP1L2 (nucleosome assembly protein 1 like 2)
- LIAS (lipoic acid synthetase)
- XBP1 (X-box binding protein 1)
- GEMIN4 (gem nuclear organelle associated protein 4)
- H2AJ (H2A.J histone)
- WDR3 (WD repeat domain 3)
- HIRIP3 (HIRA interacting protein 3)
- PSMG1 (proteasome assembly chaperone 1)
- PCF11 (PCF11 cleavage and polyadenylation factor subunit)
- FAM53B (family with sequence similarity 53 member B)
- ERO1A (endoplasmic reticulum oxidoreductase 1 alpha)
- MNS1 (meiosis specific nuclear structural 1)
- PUS7L (pseudouridine synthase 7 like)
- DNAJC17 (DnaJ heat shock protein family (Hsp40) member C17)
- ZNF184 (zinc finger protein 184)
- SALL2 (spalt like transcription factor 2)
- METTL13 (methyltransferase 13, eEF1A N-terminus and K55)
- ERCC6L (ERCC excision repair 6 like DNA helicase)
- ANKZF1 (ankyrin repeat and zinc finger peptidyl tRNA hydrolase 1)
- PDCD5 (programmed cell death 5)
- RDH14 (retinol dehydrogenase 14)
- LRRC8D (leucine rich repeat containing 8 VRAC subunit D)
- POGK (pogo transposable element derived with KRAB domain)
- TRIM16 (tripartite motif containing 16)
- SLC46A3 (solute carrier family 46 member 3)
- CEBPA (CCAAT enhancer binding protein alpha)
- FANCF (FA complementation group F)
- ARMCX1 (armadillo repeat containing X-linked 1)
- MAK16 (MAK16 homolog)
- TRMT1L (tRNA methyltransferase 1L)
- RRP7A (ribosomal RNA processing 7 homolog A)
- THYN1 (thymocyte nuclear protein 1)
- POP1 (POP1 ribonuclease P/MRP subunit)
- EEF2KMT (eukaryotic elongation factor 2 lysine methyltransferase)
- SEH1L (SEH1 like nucleoporin)
- GPR19 (G protein-coupled receptor 19)
- OXSM (3-oxoacyl-ACP synthase, mitochondrial)
- CBR3 (carbonyl reductase 3)
- CLDN9 (claudin 9)
- KRCC1 (lysine rich coiled-coil 1)
- MCRS1 (microspherule protein 1)
- EIF2B3 (eukaryotic translation initiation factor 2B subunit gamma)
- GLRX2 (glutaredoxin 2)
- TRAPPC12 (trafficking protein particle complex subunit 12)
- ZNF239 (zinc finger protein 239)
- ASB13 (ankyrin repeat and SOCS box containing 13)
- RIOX2 (ribosomal oxygenase 2)
- PRIM1 (DNA primase subunit 1)
- PPP1R3C (protein phosphatase 1 regulatory subunit 3C)
- CHMP7 (charged multivesicular body protein 7)
- PPP4R3B (protein phosphatase 4 regulatory subunit 3B)
- ZNF23 (zinc finger protein 23)
- CMAS (cytidine monophosphate N-acetylneuraminic acid synthetase)
- HPS5 (HPS5 biogenesis of lysosomal organelles complex 2 subunit 2)
- PLEKHO1 (pleckstrin homology domain containing O1)
- STARD7 (StAR related lipid transfer domain containing 7)
- AMIGO2 (adhesion molecule with Ig like domain 2)
- FADD (Fas associated via death domain)
- RSAD1 (radical S-adenosyl methionine domain containing 1)
- PRR7 (proline rich 7, synaptic)
- BATF (basic leucine zipper ATF-like transcription factor)
